LJP009 A375 24H-saracatinib-0.37
Homo sapiens, Enrichr library LINCS L1000 Chem Pert

Set type: genes differentially expressed after treatment with a drug or compound
Resource: https://clue.io/

Up-regulated or higher (37):
ARMCX3, TMT1A, DMTF1, SATB2, H2BC12, CDK14, SNX10, G3BP1, CCDC92, ATG3, CDH1, GPNMB, THBS2, CSNK2A2, TIPARP, NTRK2, DHRS2, GLIPR1, ITGBL1, HLA-DQB1, CD47, SFRP4, SLC19A2, HMGCR, IFRD2,
PLXNC1, CHIC2, SPINK1, LRRC17, LTBP2, INHBA, HK2, SERPINF1, CEMIP2, SYNE3, EEF1A2, RETREG1

Down-regulated or lower (37):
MATN2, DPYSL3, APOD, BTG1, SERPINB3, DLK1, NPY, LAPTM4B, PAX5, RALGDS, VWF, CFD, MARCKS, COLEC11, CCND1, SERPINE2, FGFR2, AUTS2, TNFAIP2, CLCA4, TUBB2A, TFF3, C7, DKK1, RAB4A,
MAP7, TNFSF10, SEMA3A, TMSB15A, MSMB, COL4A1, NTS, MELK, MMP12, MS4A1, COCH, COL4A5
